BRD-K05331696_-666_A375_6.0_h_10.0_um
Homo sapiens, Harmonizome dataset LINCS L1000 CMAP Signatures of Differentially Expressed Genes for Small Molecules

Set type: small molecule perturbation
Association: gene-small molecule associations by differential expression of gene following small molecule perturbation
Measurement: gene expression by L1000 assay

Increased expression (45):
- SCG5 (secretogranin V)
- IL1R1 (interleukin 1 receptor type 1)
- SLC7A8 (solute carrier family 7 member 8)
- ME1 (malic enzyme 1)
- AKR1C3 (aldo-keto reductase family 1 member C3)
- CHAC1 (ChaC glutathione specific gamma-glutamylcyclotransferase 1)
- ACSM3 (acyl-CoA synthetase medium chain family member 3)
- MAP7 (microtubule associated protein 7)
- TFF3 (trefoil factor 3)
- STEAP1 (STEAP family member 1)
- SEL1L3 (SEL1L family member 3)
- KDM5D (lysine demethylase 5D)
- FGG (fibrinogen gamma chain)
- CREM (cAMP responsive element modulator)
- PRKCB (protein kinase C beta)
- 1060P11.3
- MMP10 (matrix metallopeptidase 10)
- TXNRD1 (thioredoxin reductase 1)
- NQO1 (NAD(P)H quinone dehydrogenase 1)
- RABGAP1L (RAB GTPase activating protein 1 like)
- CLU (clusterin)
- PPBP (pro-platelet basic protein)
- ITM2A (integral membrane protein 2A)
- SLC7A11 (solute carrier family 7 member 11)
- EIF1AY (eukaryotic translation initiation factor 1A Y-linked)
- SFN (stratifin)
- ODC1 (ornithine decarboxylase 1)
- ABCC4 (ATP binding cassette subfamily C member 4 (PEL blood group))
- TESC (tescalcin)
- DLK1 (delta like non-canonical Notch ligand 1)
- HSPA1A (heat shock protein family A (Hsp70) member 1A)
- DNAJB1 (DnaJ heat shock protein family (Hsp40) member B1)
- AKR1C2 (aldo-keto reductase family 1 member C2)
- MARCHF6 (membrane associated ring-CH-type finger 6)
- AKR1C1 (aldo-keto reductase family 1 member C1)
- FTH1 (ferritin heavy chain 1)
- HERPUD1 (homocysteine inducible ER protein with ubiquitin like domain 1)
- STC2 (stanniocalcin 2)
- PCP4 (Purkinje cell protein 4)
- HMOX1 (heme oxygenase 1)
- FOLR1 (folate receptor alpha)
- GCLM (glutamate-cysteine ligase modifier subunit)
- HSPA6 (heat shock protein family A (Hsp70) member 6)
- PIR (pirin)
- NTS (neurotensin)

Decreased expression (47):
- ADORA2B (adenosine A2b receptor)
- ALDH1A3 (aldehyde dehydrogenase 1 family member A3)
- APP (amyloid beta precursor protein)
- ARHGAP29 (Rho GTPase activating protein 29)
- ASRGL1 (asparaginase and isoaspartyl peptidase 1)
- CA2 (carbonic anhydrase 2)
- CAV1 (caveolin 1)
- CCN2 (cellular communication network factor 2)
- CCND1 (cyclin D1)
- CELF2 (CUGBP Elav-like family member 2)
- CLDN8 (claudin 8)
- CNN3 (calponin 3)
- CRK (CRK proto-oncogene, adaptor protein)
- DNAJA3 (DnaJ heat shock protein family (Hsp40) member A3)
- DUSP6 (dual specificity phosphatase 6)
- ELP1 (elongator acetyltransferase complex subunit 1)
- ENO1 (enolase 1)
- ENPP2 (ectonucleotide pyrophosphatase/phosphodiesterase 2)
- ERBB3 (erb-b2 receptor tyrosine kinase 3)
- IER3 (immediate early response 3)
- IFITM3 (interferon induced transmembrane protein 3)
- KCTD12 (potassium channel tetramerization domain containing 12)
- LGALS1 (galectin 1)
- LOC100505650
- LPAR6 (lysophosphatidic acid receptor 6)
- LPL (lipoprotein lipase)
- MARCKS (myristoylated alanine rich protein kinase C substrate)
- MCAM (melanoma cell adhesion molecule)
- MMP9 (matrix metallopeptidase 9)
- NFIB (nuclear factor I B)
- NRN1 (neuritin 1)
- PACSIN2 (protein kinase C and casein kinase substrate in neurons 2)
- PEG10 (paternally expressed 10)
- PLK2 (polo like kinase 2)
- PTCH1 (patched 1)
- S100A10 (S100 calcium binding protein A10)
- SFRP1 (secreted frizzled related protein 1)
- SORBS3 (sorbin and SH3 domain containing 3)
- SPARC (secreted protein acidic and cysteine rich)
- SRPX (sushi repeat containing protein X-linked)
- TAGLN2 (transgelin 2)
- TARBP1 (tRNA guanosine 2 -O-methyltransferase TARBP1)
- TLE1 (TLE family member 1, transcriptional corepressor)
- TLK2 (tousled like kinase 2)
- TNS3 (tensin 3)
- VCAN (versican)
- ZNF91 (zinc finger protein 91)
